Gene list: 14d MEF
Species: Rattus norvegicus
Database: Enrichr library TG GATES 2020
Set type: genes differentially expressed in rat or human cells and tissues after a compound
Resource: https://toxico.nibiohn.go.jp/english/

Genes (246):
Abca8 Abcg8 Abhd5 Abtb3 Acat2 Acer2 Acss2 Adgrv1 Adss1 Afg1l Ahsp Akr1c3l1 Alas2 Alox15 Apoa4 Arhgap24 Arhgap35 Arpc1b Asns Atosa Atp2b2 B4galnt1 Bcl2l1 Bcl6b Bhlhe40
Bmp6 Bpgm Ca2 Cars1 Cav2 Ccl21 Ccnd1 Cd163 Cd52 Cd63 Cd99l2 Cdc25b Cfd Chodl Clec4a2 Cmc1 Cmya5 Cnpl Coq10a Crem Cryl1 Cryz Csf1 Cxcl1 Cyb561
Cyp2d4 Cyp2t1 Cyp2u1 Cyp3a9 Cyp51 Cyp7a1 Dcn Defa5 Dipk2a Dmac2l Dnajb6 Dusp1 Ebna1bp2 Efna5 Lbp Elapor1 Eml4 Epha3 Erg28 Ethe1 Extl1 Fads2 Fdps Fgl1 Foxh1
Foxn3 Fxyd2 G0s2 Gas5 Gas6 Gdf15 Gls2 Gnat1 Gpt Grem2 Gria3 Gstp3 Gstt3 Gucy1b2 Gulo Hamp Hbb-b1 Hemgn Hmox1 Hsd17b7 Hycc2 Hyls1 Id2 Idi1 Igfbp2
Il7 Inhbe Inmt Insig2 Itsn2 Ivd Jak3 Jam2 Junb Kcnh1 Kcnj8 Klf15 Klf3 Klhl25 Klrg1 Lcn2 Lcp2 Ldhd LOC100910558 LOC102550246 LOC102550606 LOC134484068 Lox Lrp3 Lss
Lypd8l1 Mal2 Mbnl3 Mboat1 Mdh1 Mgam Mgll Mgst3 Mmd2 Mmp2 Msmo1 Mtmr7 Mturn Mup4l1 MUP8 Ndc1 Ngdn Nlk Noct Np4 Npdc1 Nr1i3 Nrep Nrg1 Nupr1
Obp3 Orm1 Papss2 Pcolce Pdgfrb Perp Pf4 Pla1a Pla2g2a Pltp Plxnb1 Pmepa1 Pou6f1 Ppia Prodh1 PRSS43 Prxl2b Psmc6 R3hdm2 Racgap1 Ratnp-3b Rbfa Rbm39 Resp18 Rgs5
Rhd Rin2 Rmdn2 Rnf6 Rnpepl1 Rsad2 RT1-Ba Rt1-ec2 Rtn4rl2 S100a8 S100a9 Sbk1 Sbspon Scap Sema4a Serpina7 Sesn2 Setd5 Sez6 Siglecf Sirpa Slc13a3 Slc13a4 Slc16a13 Slc16a6
Slc1a2 Slc25a51l1 Slc27a5 Slc30a3 Slc39a4 Slc4a1 Slc6a6 Slc7a7 Slco1a6 Smad7 Snx5 Sp6 Spin2b Spink1 Sqle Sri Srrm2 Stac3 Stat3 Steap3 Tfrc Tm7sf2 Tmt1b Tnfaip3 Tnfrsf9
Tor3a Trhde Trim2 Trim47 Trpm4 Tsc22d1 Tsku Tspan8 Tubb1 Tusc3 Twnk Ubd Ube2o Unc5cl Vegfb Vwf Wfdc21 Wwc1 Xpnpep2 Zbtb5 Zscan5b
